# etidronic acid-4564

Organism: Homo sapiens
Source: Harmonizome dataset CMAP Signatures of Differentially Expressed Genes for Small Molecules
Set type: small molecule perturbation
Association: gene-small molecule associations by differential expression of gene following small molecule perturbation
Measurement: gene expression by microarray

Increased expression (99):
- LRRK1 (leucine rich repeat kinase 1)
- PKD1 (polycystin 1, transient receptor potential channel interacting)
- PCDHB3 (protocadherin beta 3)
- SAFB2 (scaffold attachment factor B2)
- ATXN7L1 (ataxin 7 like 1)
- CASP2 (caspase 2)
- PRPF18 (pre-mRNA processing factor 18)
- DSCAM (DS cell adhesion molecule)
- RBFOX1 (RNA binding fox-1 homolog 1)
- RGS12 (regulator of G protein signaling 12)
- NCOR2 (nuclear receptor corepressor 2)
- ADCY9 (adenylate cyclase 9)
- BIRC7 (baculoviral IAP repeat containing 7)
- AFF4 (ALF transcription elongation factor 4)
- KIF21B (kinesin family member 21B)
- XIST (X inactive specific transcript)
- TEF (TEF transcription factor, PAR bZIP family member)
- CRLF2 (cytokine receptor like factor 2)
- DAPK2 (death associated protein kinase 2)
- PDE10A (phosphodiesterase 10A)
- SERHL2 (serine hydrolase like 2)
- ING2 (inhibitor of growth family member 2)
- KLF4 (KLF transcription factor 4)
- SPTBN1 (spectrin beta, non-erythrocytic 1)
- NR2E3 (nuclear receptor subfamily 2 group E member 3)
- EGR2 (early growth response 2)
- FMO4 (flavin containing dimethylaniline monoxygenase 4)
- IQCK (IQ motif containing K)
- HSD3B1 (hydroxy-delta-5-steroid dehydrogenase, 3 beta- and steroid delta-isomerase 1)
- ATN1 (atrophin 1)
- FOLH1 (folate hydrolase 1)
- SCNN1A (sodium channel epithelial 1 subunit alpha)
- NOVA2 (NOVA alternative splicing regulator 2)
- FUT2 (fucosyltransferase 2 (H blood group))
- TSSK2 (testis specific serine kinase 2)
- NDUFB7 (NADH:ubiquinone oxidoreductase subunit B7)
- PVT1 (Pvt1 oncogene)
- IRF8 (interferon regulatory factor 8)
- SSX3 (SSX family member 3)
- NUP214 (nucleoporin 214)
- GREM1 (gremlin 1, DAN family BMP antagonist)
- ST3GAL6 (ST3 beta-galactoside alpha-2,3-sialyltransferase 6)
- FRMD4B (FERM domain containing 4B)
- CLEC4E (C-type lectin domain family 4 member E)
- TRA (T cell receptor alpha locus)
- OTOR (otoraplin)
- RUNX1 (RUNX family transcription factor 1)
- CAMSAP1 (calmodulin regulated spectrin associated protein 1)
- IL12A (interleukin 12A)
- KCNS3 (potassium voltage-gated channel modifier subfamily S member 3)
- PSMD5 (proteasome 26S subunit, non-ATPase 5)
- APOM (apolipoprotein M)
- CYTH1 (cytohesin 1)
- KIR2DL2 (killer cell immunoglobulin like receptor, two Ig domains and long cytoplasmic tail 2)
- CYTH4 (cytohesin 4)
- ADAMTS5 (ADAM metallopeptidase with thrombospondin type 1 motif 5)
- DAPK3 (death associated protein kinase 3)
- GIPR (gastric inhibitory polypeptide receptor)
- LILRB3 (leukocyte immunoglobulin like receptor B3)
- LMOD1 (leiomodin 1)
- OSBPL10 (oxysterol binding protein like 10)
- VNN2 (vanin 2)
- AADAC (arylacetamide deacetylase)
- PITX1 (paired like homeodomain 1)
- MASP2 (MBL associated serine protease 2)
- FARS2 (phenylalanyl-tRNA synthetase 2, mitochondrial)
- ABCG1 (ATP binding cassette subfamily G member 1)
- RAB6A (RAB6A, member RAS oncogene family)
- MFAP2 (microfibril associated protein 2)
- RUNX1T1 (RUNX1 partner transcriptional co-repressor 1)
- PLEKHS1 (pleckstrin homology domain containing S1)
- SRF (serum response factor)
- SPATA6 (spermatogenesis associated 6)
- PBX2 (PBX homeobox 2)
- EFNB1 (ephrin B1)
- LINC00652 (long independently transcribed non-coding RNA 652)
- CNR2 (cannabinoid receptor 2)
- LTBP4 (latent transforming growth factor beta binding protein 4)
- FASLG (Fas ligand)
- STATH (statherin)
- CORO2B (coronin 2B)
- FABP3 (fatty acid binding protein 3)
- GPATCH4 (G-patch domain containing 4 (gene/pseudogene))
- BTF3P11 (basic transcription factor 3 pseudogene 11)
- ARHGEF38 (Rho guanine nucleotide exchange factor 38)
- TLE2 (TLE family member 2, transcriptional corepressor)
- UTP14A (UTP14A small subunit processome component)
- SRC (SRC proto-oncogene, non-receptor tyrosine kinase)
- DNAAF1 (dynein axonemal assembly factor 1)
- MTA2 (metastasis associated 1 family member 2)
- SDHD (succinate dehydrogenase complex subunit D)
- PDE4B (phosphodiesterase 4B)
- RGS16 (regulator of G protein signaling 16)
- BRS3 (bombesin receptor subtype 3)
- HEMK1 (HemK methyltransferase 1, mitochondrial release factors N(5)-glutamine)
- KCNJ1 (potassium inwardly rectifying channel subfamily J member 1)
- CACYBP (calcyclin binding protein)
- RPS3A (ribosomal protein S3A)
- ASCL1 (achaete-scute family bHLH transcription factor 1)

Decreased expression (98):
MTNAP1, PECR, POLL, EHF, PUS7L, CLUHP3, LYPLA2P1, TUBA3C, ZNF197, PELI1, ZNF254, P2RY6, PRSS8, DCAF13, DTWD1, GJC1, LOC257152, SLC25A10, GRTP1, ZNF222, NPIPB3, RAB36, FEM1C, SAMD9, CTAGE9,
PID1, HSF1, ANP32A-IT1, LHFPL2, NUP62CL, RGS17, TTLL7, ZNF215, KIF18A, ZNF711, CGREF1, KCTD7, LNPEP, STAG3L4, SUGCT, OSMR, CRYBB2P1, TRIM32, MN1, H2AC14, METTL16, LIG4, CHM, RPGR, MFSD6,
MAGEH1, MBIP, C3, OVGP1, IL17RB, CA5B, TEP1, SCUBE3, TRIM21, RAB27B, ZNF510, SNIP1, ZNF675, DGCR11, H3C3, SYNGR3, CRADD, SMPDL3A, NOCT, NME5, ADGRG2, PRICKLE3, DDX31, EFNA3, RCAN3,
FAM184A, ZNF747, ASH1L, ROM1, KLHL3, CCDC106, C1S, SGPP1, SCYL2, CHEK2, CINP, WDR4, SLC35A5, LRRC61, FSTL3, ELP3, C1R, ERCC2, SLC22A5, DNAJC28, METTL25B, POLR1HASP, MAP3K2
